Organism: Homo sapiens
Source: Enrichr library RNAseq Automatic GEO Signatures Human
Set type: genes differentially expressed between conditions of a GEO RNA-seq study

Up-regulated or higher (250):
ABCA5, ABCA7, ADA2, ADAM12, ADAMTS1, ADAMTS2, ADAMTS5, ADGRA2, ADGRE1, ADRB2, AFF3, AGTPBP1, AIF1, AKAP7, ALDH2, ANPEP, ANXA1, ANXA8, AOX3P, ARHGAP17, ARL4C, ARVCF, ASAH1, ATP1A2, ATP1B1,
ATP2A3, ATP8A2, BASP1, BCL11A, BEND6, BRK1, BST1, CAMK2G, CAPN2, CAT, CAV1, CBX6, CCNA1, CCNYL1, CCR2, CD36, CD47, CD84, CDH3, CDK14, CDON, CEBPD, CES1, CHST2, CIITA,
CLEC12A, CNR2, CORO1A, CORO2A, CPNE8, CPVL, CREG1, CRTAP, CSGALNACT1, CSGALNACT2, CST3, CST7, CSTA, CX3CR1, CYBB, CYP1B1, DAB2, DEF8, DKK2, EEPD1, ELMO1, EMILIN2, FAM43A, FAM81A, FAM91A3P,
FCHSD2, FHL1, FKBP5, FOXN2, FRY, FYB1, FYN, GAB3, GAPT, GAS6, GLIPR2, GNG2, GPA33, GPAT3, GPC3, GPR141, GPR85, HAL, HEXB, HLA-B, HLA-C, HPSE, HS3ST3B1, ICAM3, IKBKE,
IL17RA, IL6R, IL7R, IRAG1, IRS2, ITGA4, ITGB7, JUN, KCNAB2, KCTD12, KCTD17, KIAA0040, KLF4, KLHL4, LAMP5, LHFPL2, LPCAT2, LPXN, LYZ, MAP3K12, MAP3K3, MAP4K1, MARCKS, MEFV, MEGF6,
MEGF9, MFAP4, MGAM2, MGST1, MICAL2, MMP2, MMP25, MNDA, MPO, MPZL1, MS4A3, MS4A6A, MSRB1, MSRB3, MYO7A, NAV3, NCALD, NCOA4, NDFIP1, NECTIN1, NEUROG3, NFE2, NOD2, NRP1, NRROS,
NT5DC2, NXPE3, NXT2, OLIG1, OTULINL, PAQR8, PCDH7, PCNX2, PDE4B, PELI2, PELI3, PIP4P2, PKIB, PLAC8, PLD1, PLD4, PLXNB1, PRAM1, PRICKLE1, PRKAR2B, PRKCD, PRKCE, PRRG4, PRRT4, PRSS57,
PSTPIP1, PTAFR, PTGER2, PTGER4, RALGPS2, RECK, RELL1, RFX8, RGS18, RNF130, RNF175, RNPC3, ROGDI, RRM2B, SAMHD1, SAMSN1, SBF1, SCHIP1, SELENOP, SEMA4A, SERINC5, SERPINB10, SERPINB2, SERPINB8, SH3BP5,
SHISA2, SIDT1, SIRPB2, SLC12A9, SLC1A3, SLC22A4, SLC36A1, SLC39A11, SLC44A1, SLC7A11, SLC8A1, SLCO3A1, SLITRK5, SLPI, SNHG32, SORL1, SPNS3, ST3GAL6, STAB1, STARD13, STX3, TAGAP, TDRD7, TFAP2C, TFEC,
TGFB2, TLR2, TLR4, TLR9, TMEM121B, TMEM170B, TMEM71, TNFAIP8, TNFRSF21, TNFSF13B, TNFSF14, TNN, TOP1MT, TRIM22, TSC22D1, TSHZ3, TSPAN14, TSPOAP1, TSPYL4, USP20, VAT1L, VIT, VPS35L, ZEB1, ZNF438

Down-regulated or lower (250):
ABHD17AP6, ABHD17C, ACSL1, ACTB, ADGRE2, ADGRE5, ADGRL3, ADORA1, AIFM2, ALDH1A3, ALPK3, ANXA2R, ANXA4, APBA2, APLP2, ARHGAP44, ARTN, ASF1A, ATF5, AVPR2, BAG3, BAHCC1, BARX1, BCAR1, BCL2A1,
BMP8B, CACNA2D4, CAMKK2, CCN2, CCND1, CCND2, CD209, CD38, CD40, CDC42EP1, CDK6, CENPV, CHRFAM7A, CNOT6L, COPS2, CRISPLD1, CRTC3, CTC-260F20.3, CYFIP1, DACH1, DBNDD2, DHCR7, DHX32, DLGAP4, DLL1,
DLX3, DLX5, DLX6, DNAJB12, DNAJC1, DNM1P46, DNMT3B, DOCK6, DOCK7, DOCK8-AS1, DPCD, DRC8, DUSP7, ECM1, EFNA5, EGLN1, EGR1, EIF4E3, ENG, ENO1, EVPL, FAF1, FAM20C, FASN, FCHO2,
FES, FLNC, FLOT1, FOXD1, FOXD4, FOXP1, GALE, GGA2, GIPC3, GJA3, GLO1, GOLGA8H, GOLGA8IP, GOLGA8J, GOLGA8M, GOLGA8N, GOLGA8Q, GPD2, GPR84, GRPEL1, HDLBP, HES1, HES4, HMGA2, HMX2,
HMX3, HOMER3, HOXA11, HOXA13, HOXA5, HOXB9, HRC, HSPB1, IGF2BP2, IL31RA, IL4I1, INPPL1, IRAG2, IRF1, IRGQ, ISYNA1, ITGB1, JAG2, JCAD, JMJD1C, JMJD6, JUNB, KANK2, KIAA0513, KRT18,
LDHA, LDHD, LGALS12, LGR4, LONRF1, LRG1, LZTS2, MBNL1, MDK, ME1, MEF2C, MEIS1, MEIS2, MEX3A, MIR1915HG, MOV10, MRPL1, MRPS6, MRTFA, MTSS2, MYADM, MYBPH, MYO1B, MYO6, NAPSB,
NCAM2, NCF1, NCF1B, NCF1C, NCKAP1, NCS1, NECTIN2, NFATC1, NFIA, NFIX, NIPA1, NR2F1, NR4A1, NRIP1, OBSL1, PALS2, PAX5, PBX3, PCBD1, PCDHGC3, PCDHGC5, PDCD1, PDCD6IPP1, PDCD6IPP2, PDLIM5,
PGM3, PHF10, PHIP, PHLDA2, PLEKHH3, PLIN2, POU6F1, PPP1R26, PRKCQ, PTK2, PTMA, PTP4A3, PTPRN2, PYGL, RANBP9, RASD1, RBM38, RCN1, RDX, REEP3, RGS16, RHBDF2, RHOBTB3, RP11-578F21.10, RTL6,
SAMD11, SCUBE1, SENP6, SERINC2, SH2B3, SHOX2, SIX5, SKIDA1, SLC16A3, SLC25A13, SLC5A3, SMAGP, SMIM3, SNX25, SNX9, SOBP, SOCS2, SP9, SRPK3, ST6GALNAC6, STC2, STS, STXBP5, SYNPO2, TBC1D16,
TBL2, TCEA3, TEC, TGFA, THSD7A, TLNRD1, TMEM255A, TNF, TNFRSF14, TNPO1, TPM4, TRHDE, TRIB1, TRIB3, TRIM13, TTC28, UBASH3B, USP11, USP31, VPS54, WNK1, WNT7B, XBP1, YES1, ZNG1A

Gene set: Kmt2A Rearranged Molm14 Dot1L GSE149520 3
Study: GSE149520
